GSE216043 10 V 5 CISPLATIN HUMAN
Homo sapiens, Enrichr library RummaGEO DrugPerturbations 2025

Study: GSE216043
Set type: genes differentially expressed after treatment with a drug or compound
Resource: https://rummageo.com/

Up-regulated or higher (997):
AATF, ABCA9, ABCB4, ABCC2, ABCC3, ABCC5, ABHD12B, ABHD3, ABHD4, ABHD8, ABI2, ABL1, ACADVL, ACE2, ACIN1, ACTG1, ACTG2, ADAM10, ADAM18, ADRM1, AEBP2, AFF3, AFF4, AGER, AGPAT5,
AHCTF1, AJUBA, AKAP12, AKAP13, AKAP8, AKR1C1, AKR1C2, ALKAL2, ALKBH5, ALPP, AMOT, AMOTL2, ANGPT2, ANKRD1, ANKRD12, ANKRD2, ANKRD20A1, ANKRD44, ANKZF1, ANLN, AOPEP, AP1M2, AP3B2, APEX2, ARAP2,
ARHGAP30, ARHGAP31, ARHGAP35, ARHGAP5, ARHGDIB, ARHGEF40, ARID5A, ARL6IP1, ARRDC3, ASAH1, ASB6, ASPM, ASXL1, ATAD3C, ATF3, ATP13A3, ATP1B1, ATP5MF, ATP6V1E1, AURKA, AXIN2, B3GNT9, B4GALT6, BAG5, BASP1,
BAZ1A, BBC3, BBS5, BCAR1, BCAT1, BCCIP, BCL2L1, BEND6, BEST1, BFSP1, BICD2, BIN2, BIRC3, BIRC5, BLVRB, BNIP3, BNIP3L, BPGM, BPNT2, BRD10, BRD4, BRD7, BRIP1, BRWD1, C12orf57,
C2CD3, C2orf42, C6orf132, CABYR, CADM1, CALHM4, CALU, CAMSAP2, CAPN2, CASK, CASP8AP2, CASTOR2, CBL, CBX2, CCAR1, CCDC144A, CCDC200, CCDC28B, CCDC38, CCL26, CCNB1, CCND2, CCNF, CCNYL1, CCT8,
CD74, CD81, CDA, CDC25A, CDC25B, CDC37, CDC42BPA, CDC5L, CDCA5, CDH15, CDK1, CDK11A, CDK11B, CDK2AP1, CDK5RAP2, CDKN3, CDPF1, CEACAM1, CENPF, CENPU, CEP152, CFAP45, CFAP53, CGNL1, CHMP5,
CHORDC1, CHRAC1, CIP2A, CISD1, CKAP2, CKAP2L, CLCN2, CLDN15, CLINT1, CLIP4, CLK3, CLPTM1L, CLSPN, CLSTN1, CLSTN2, CLU, CMBL, CMTM7, CNOT9, COBLL1, COCH, COG1, COL17A1, COL27A1, COL7A1,
COPS6, COX5B, COX7A2L, COXFA4, CPAMD8, CPT1A, CREBZF, CRIM1, CRTAP, CSNK1A1, CSNK2A2, CSNK2B, CTBP2, CTCF, CTDSPL, CTNNAL1, CUEDC1, CXXC1, CYP2S1, DAB2, DCP2, DDB2, DDX27, DDX3X, DDX3Y,
DDX47, DENND2D, DEPP1, DESI2, DGCR8, DGKD, DHX40, DIAPH3, DLG1, DMWD, DNAJA1, DNAJA2, DNAJA4, DNAJB1, DNAJB7, DNAJC5, DNAJC7, DNAJC8, DNASE1L1, DNMT1, DNTTIP2, DPP4, DRD5, DSG2, DSPP,
DST, DSTN, DUOX1, DUOX2, DUS3L, DUSP16, DUSP4, DUSP5, DYNLRB1, DYNLT4, E2F2, EBNA1BP2, ECI2, EEF1A1, EEF1G, EEF2, EEIG1, EFHD1, EGFR, EHD1, EIF3G, EIF3H, EIF3L, EIF4A3, EIF4B,
ELAPOR1, ELOF1, EME1, ENO1, EPAS1, EPB41L1, EPB41L5, EPHA2, EPHX1, EPS8L2, ESR2, ETFA, EZH2, EZR, F5, FAM107B, FAM133B, FAM193A, FAM216A, FAM89A, FAM89B, FAM91A1, FASN, FAU, FBL,
FBXO10, FBXO2, FBXO5, FBXW10, FBXW10B, FBXW7, FCN1, FECH, FKBP7, FLII, FLNA, FOXD4L3, FOXI3, FOXK1, FOXN3, FOXO1, FREM2, FRMD4B, FRMD5, FRS2, FSCN2, FTH1, FTL, FUT3, FUT9,
FXR1, GABARAPL1, GALC, GAN, GAPDH, GATA6, GCC2, GCLM, GCNT2, GDF15, GINS4, GIT1, GLCCI1, GLIPR1, GNA11, GNAL, GNG4, GNL3, GOLGB1, GPANK1, GPR161, GPR37, GPR37L1, GPRC5A, GPRIN2,
GRB14, GRHL2, GRIP2, GRM4, GSAP, GSR, GSTO1, GSTP1, GTF2A1, GTSE1, GXYLT1, H2BC1, H4C15, HBEGF, HCLS1, HDGF, HEG1, HELLS, HERC5, HES7, HINT1, HIPK1, HJURP, HKDC1, HMGB2,
HNRNPA3, HNRNPK, HNRNPUL1, HOMER2, HOOK3, HOXC6, HP1BP3, HPD, HSD17B14, HSP90AA1, HSP90AB1, HSPA12A, HSPA1L, HSPA4, HSPA9, HSPB1, HSPD1, HSPH1, HYAL3, IER5, IFT25, IGBP1, IGF2BP2, IL2RG, ILF3,
ILRUN, INCENP, IPO5, IPO7, IRAG1, IRAK3, IRF1, IRF2BP2, ISYNA1, ITFG2, ITM2C, ITPRID2, ITSN2, JCAD, KALRN, KATNA1, KATNBL1, KCNC4, KCNJ14, KCNK1, KCNMB4, KCNN4, KCNV1, KDM2A, KDM3A,
KDM4A, KEAP1, KHDRBS3, KHSRP, KIAA1143, KIF20A, KIF2A, KIF2C, KLF3, KLHL36, KLHL5, KPNA2, KPNA3, KPNA4, KPNB1, KREMEN1, KRR1, KRT15, KRT18, KRT7, KRT8, KTN1, L1CAM, LARP1, LATS2,
LBR, LCAT, LCN15, LCOR, LDHA, LETM2, LHFPL3, LIN28B, LOC102724023, LOC112694756, LPAR6, LPCAT3, LRP10, LRP12, LRP2, LRPPRC, LRRC58, LRRC75A, LRRC8A, LTB4R, LUC7L3, LY6G5B, LZIC, MAF1, MAFA,
MAFG, MAGEA2B, MAOA, MAP1LC3B2, MAP3K14, MAPK14, MAPK6, MARK4, MCM3, MDM2, MDM4, MED12, MED13, MED13L, MFAP1, MFHAS1, MICA, MKI67, MLF2, MLIP, MORN3, MRNIP, MRPS27, MRPS6, MSANTD3,
MSH2, MSL2, MSX1, MT2A, MTHFD2, MTSS1, MXI1, MYBL2, MYH15, MYH3, MYO6, MYOF, MYRFL, NAA25, NANOGNB, NANOS2, NAP1L1, NAT8, NAT9, NCAPD2, NCAPG, NCF2, NCOA3, NCOA7, NDC80,
NDE1, NDRG1, NDUFA11, NDUFB9, NECTIN4, NEDD4L, NEK2, NENF, NEXN, NFKBIA, NFKBIZ, NIBAN2, NINJ1, NLRC3, NLRX1, NME7, NOLC1, NOP58, NOTCH3, NPAT, NPIPB3, NPPB, NPR2, NQO1, NR1H2,
NRDE2, NRK, NRN1L, NRXN3, NSA2, NSD3, NUAK1, NUCKS1, NUDT4, NUP50, NUP58, NUSAP1, NWD1, NXN, NXPE3, OLFML1, OR52K1, OSBPL8, OSGIN1, P2RY6, P4HA1, PA2G4, PABPC4, PADI4, PAGE4,
PALLD, PALM2AKAP2, PALS1, PANK2, PARD6B, PCM1, PCNT, PDE8B, PDLIM1, PERP, PFDN1, PGC, PGK1, PHAF1, PHF11, PHF7, PHGDH, PHLDA1, PHLDA3, PHTF2, PI4K2A, PINK1, PKM, PLEKHA1, PLEKHA3,
PLEKHA6, PLEKHM1, PLPP3, PLS1, PLXNA1, PMEPA1, PNISR, PNN, PNRC1, PODXL, POLE3, POLR1A, POLR2B, POMP, POTEF, PPFIA1, PPL, PPM1D, PPM1G, PPM1H, PPME1, PPP1CA, PPP1R10, PPP1R15A, PPP1R2,
PPP2R1A, PPP2R5A, PPP2R5E, PPT1, PQBP1, PRC1, PRDX1, PRICKLE1, PRKAR2B, PRPF3, PRR11, PRR15L, PRR20E, PSMB7, PSMC3, PSMC5, PSMD1, PSMD12, PSMD2, PTBP3, PTGDR2, PTGR1, PTMS, PTP4A2, PTPN12,
PTPN3, PTTG1, PTTG1IP, PWP1, QKI, RAB10, RAB11FIP1, RAB30, RAB31, RAB3IL1, RAB43, RAB5IF, RAD21, RAI1, RANBP1, RANGAP1, RAP2B, RAPGEF3, RASA2, RB1CC1, RBBP4, RBFOX2, RBM15, RBM15B, RBM17,
RBM25, RBM39, RBM42, RBMX, RBPJ, RC3H1, RCC1, REPS1, RESF1, REXO2, RGPD3, RHBDF2, RHOBTB2, RHPN2, RIGI, RIPOR2, RLF, RMND5A, RNASE1, RNF17, RNF24, RNFT1, ROCK1, RORA, RPAP3,
RPL11, RPL12, RPL13A, RPL14, RPL15, RPL17-C18orf32, RPL18A, RPL21, RPL22, RPL23, RPL23A, RPL29, RPL32, RPL34, RPL38, RPL8, RPLP1, RPLP2, RPS11, RPS15, RPS16, RPS19, RPS2, RPS20, RPS21,
RPS23, RPS29, RPS5, RPS6KA4, RPS6KA5, RPS8, RPSA, RRP1B, RSL24D1, RTF1, RUBCNL, RUFY1, RUMY3, RYBP, RYR1, S100A14, S100A4, S100A6, S100A7, S100A9, S100P, SAFB2, SALL4, SAMD4B, SAP18,
SBNO1, SBSPON, SCRT2, SEC31B, SEC63, SELENBP1, SEMA3B, SEPTIN12, SERPINC1, SERTAD1, SERTAD2, SERTAD4, SF3B1, SF3B2, SF3B4, SGMS1, SGPL1, SGTA, SH2D4A, SIAH2, SIGLEC6, SIRT7, SKA3, SKIDA1, SLA2,
SLC16A1, SLC16A10, SLC18B1, SLC1A4, SLC20A1, SLC22A17, SLC22A2, SLC22A25, SLC25A22, SLC25A3, SLC25A6, SLC26A2, SLC2A3, SLC2A6, SLC30A1, SLC38A1, SLC3A2, SLC40A1, SLC48A1, SLC4A2, SLC5A3, SLC60A1, SLC6A12, SLC6A2, SLC6A6,
SLC7A11, SLC7A5, SLC7A8, SLK, SLU7, SMAD3, SMAD5, SMARCC2, SMC3, SMC4, SMCHD1, SMG1, SMG5, SMIM24, SMNDC1, SMPD3, SMPD4, SNED1, SNF8, SNRPN, SNX24, SNX27, SNX6, SOAT2, SOD1,
SOX15, SPATS2L, SPECC1, SPINT1, SPRY1, SPTAN1, SPTBN1, SPTBN2, SPTLC2, SPX, SQSTM1, SRPK1, SRRM2, SRRT, SRSF4, SRXN1, SSRP1, SSX2IP, ST13, STARD7, STC2, STIM2, STK17A, STK17B, STK24,
STON1, STON2, STX3, STXBP6, SUDS3, SULT1A3, SUMO2, SUPT5H, SYF2, SYNE2, SYNJ2, TAF3, TAF6, TAGLN2, TAX1BP1, TBC1D12, TBC1D4, TBX19, TBX2, TBX3, TCERG1, TCF7, TCF7L1, TCOF1, TDRP,
TECR, TENT5B, TES, TET1, TFEC, TIMM44, TIMP3, TINAGL1, TINCR, TKT, TLE4, TLR3, TLR7, TMEM165, TMEM245, TMEM67, TMPRSS11F, TNF, TNFRSF19, TNNC2, TNNT2, TNPO1, TNPO2, TOB2, TOMM20,
TOP2A, TP53TG3F, TPD52, TPI1, TPT1, TRAF4, TRAM2, TRAPPC4, TRIM16, TRIM4, TRIM71, TRIML2, TRIP10, TRIP12, TRIR, TRPM6, TSPAN33, TSPYL2, TTC14, TTC9, TTR, TUBB2A, TUBB2B, TUBB3, TUBB4B,
TUFM, TVP23A, TXN2, TXNDC16, TXNRD1, TYW3, U2AF1, UBA52, UBAC1, UBAP1, UBAP2, UBASH3B, UBE2G1, UBE2K, UBE2Q1, UBL4A, UBR4, UBTD1, UBXN1, UBXN8, UGT2A1, UHRF1, UPB1, USP1, USP12,
USP21, USP36, USP7, UTP18, UTP20, VAMP5, VDAC2, VOPP1, VPS36, VPS72, VPS9D1, WARS2, WDR1, WDR43, WDR45B, WDR47, WDR62, WDR81, WDR97, WFIKKN2, WSB1, WTIP, WWC2, WWP1, XRN2,
YBX1, YBX3, YES1, YJEFN3, YPEL4, YPEL5, YY1, ZBED1, ZBTB38, ZBTB43, ZBTB46, ZC3H11A, ZDHHC9, ZFAND5, ZFP36L1, ZFP91, ZFR, ZFYVE9, ZGLP1, ZMAT2, ZMAT3, ZNF106, ZNF12, ZNF154, ZNF257,
ZNF281, ZNF292, ZNF331, ZNF395, ZNF420, ZNF440, ZNF511, ZNF585A, ZNF585B, ZNF597, ZNF598, ZNF646, ZNF667, ZNF699, ZNF7, ZNF701, ZNF703, ZNF761, ZNF845, ZNF850, ZNRF3, ZRANB1

Down-regulated or lower (656):
AASS, ABCA1, ABCG2, ABHD11, ABLIM2, ABO, ACO1, ACTR2, ACTR6, ACY1, ADAP2, ADI1, AFAP1L1, AGA, AGBL5, AHCYL1, AIF1L, AK2, AKT1, ALDH6A1, ALG3, ALPK3, AMDHD2, AMPD3, AMZ2,
ANAPC11, ANKEF1, ANP32A, ANTKMT, ANXA6, AP5B1, APEH, APOL2, APOL4, APRT, ARFGEF3, ARID3A, ARL6IP5, ARMC1, ARPC4-TTLL3, ARPIN-AP3S2, ARSG, ARV1, ASF1A, ASL, ASRGL1, ATG10, ATP2B4, ATP5F1A, ATP5F1E,
ATP5ME, ATP5MJ, ATP6V1C2, ATPAF2, ATRAID, B2M, B3GALT6, BCR, BLOC1S4, BPHL, BRICD5, BRK1, BTBD9, BZW2, C11orf71, C14orf180, C18orf32, C1GALT1C1, C1QTNF3, C1QTNF6, C22orf39, CA12, CALM1, CALM3, CALR,
CALY, CAMK1, CAPN6, CAPNS1, CAPRIN1, CARHSP1, CARM1, CARS2, CASP6, CAV1, CBR4, CCBE1, CCDC152, CCDC25, CCNO, CCR7, CD320, CD47, CDV3, CEBPA, CEBPD, CELSR1, CENATAC, CENPM, CEP131,
CHCHD10, CHCHD7, CHD4, CHGA, CHID1, CHLSN, CHMP2A, CHMP4B, CHTOP, CHURC1, CHURC1-FNTB, CIDEB, CIRBP, CKMT1A, CLIC3, CLMP, CMC1, CMYA5, CNDP2, CNN3, CNPY2, CNRIP1, COA5, COG4, COL4A2,
COL6A3, COL9A3, COLEC11, COMTD1, CORO1B, CORO2A, CPT2, CRAT, CREB3L2, CSF2RA, CT45A5, CTC1, CTNS, CTSA, CTSC, CTSH, CTSV, CTSZ, CYFIP2, DAG1, DBI, DBNL, DCXR, DDTL, DEGS2,
DHTKD1, DHX29, DIXDC1, DLEC1, DLGAP3, DLX4, DMAC1, DNAAF11, DNAI1, DNAJC12, DNAJC5, DNMT3L, DNPH1, DPM3, DPPA4, DSEL, DTD1, DUS4L, DUSP13A, DUT, DYNLL2, EDF1, EEF2KMT, EFHD2, EGFL8,
EGR1, EIF5AL1, ELMO1, ENGASE, ENTHD1, EPX, ERC2, ERGIC1, ERLIN2, ESD, ETV6, EXOC3, EXOSC6, EXT2, EXTL2, FAHD1, FAM114A2, FAM241A, FAM78A, FANCE, FARSB, FBXL16, FBXO4, FDFT1, FERMT1,
FGFR1, FGFRL1, FIBP, FIS1, FNDC10, FPR1, FRMPD1, FSAF1, FURIN, FYB1, GALNT11, GALNT2, GAMT, GATA2, GATA3, GCC1, GCDH, GCM1, GCSH, GDE1, GEMIN7, GK, GLYAT, GM2A, GPC4,
GPCPD1, GPR75-ASB3, GPR83, GPX1, GPX8, GRB2, GRK3, GRSF1, GSE1, GUCY1A2, GUK1, H2AZ2, H3-3B, HAGH, HDAC2, HEBP2, HEMK1, HEY1, HIGD1A, HIVEP3, HMGCR, HMGN3, HMGN5, HMOX2, HNRNPA2B1,
HPCA, HPDL, HSD17B4, HSP90B1, HSPA5, HUNK, HUWE1, IGFLR1, IGSF9B, IL4R, IMPACT, INPP5A, IQSEC1, IRX4, ITPK1, ITPRIPL2, IVNS1ABP, JMJD4, JMJD7-PLA2G4B, JMJD8, KANK4, KBTBD3, KHDC1L, KIAA0319L, KLHL25,
KLRG2, LAD1, LDLRAD3, LEPROT, LGALS1, LGR4, LIAT1, LMBR1, LMO4, LRPAP1, LRRFIP1, LTBP1, LY6E, LYN, MACROD1, MAGED1, MAGEF1, MAMSTR, MAN2A1, MANF, MAP1B, MAP7D3, MAPK12, MAPKAP1, MAT2A,
MBNL3, MCIDAS, MCM5, MCM6, MCRIP2, MCTS1, MCUB, MECR, MED29, METRN, MFAP5, MGMT, MICALL2, MIF4GD, MIS18A, MMAB, MMP19, MMP2, MOCS1, MORF4L2, MORN1, MPC1, MRFAP1L1, MRPL33, MRPL57,
MRPS16, MRPS17, MRPS21, MRPS33, MSX2, MTCH2, MTG1, MTMR6, MUC5B, MVK, MXRA7, MXRA8, MYBPC2, MYCBP, MYCBP2, MYLIP, MYO10, MYO7A, NADK, NAGK, NBDY, NBPF1, NBPF14, NBPF20, NCAM1,
NDUFA3, NDUFA5, NDUFA7, NDUFAF3, NDUFAF8, NDUFV3, NEK6, NEK9, NGLY1, NHLRC3, NHP2, NHS, NIT2, NKD2, NKX6-1, NKX6-2, NLRP2, NOP10, NOTCH2NLR, NPC2, NPHP3, NPIPA3, NPRL3, NR1H3, NR2F1,
NR6A1, NSDHL, NT5DC1, NUDT16, NUDT22, NUDT8, NXPH3, OAZ1, OCIAD1, OMA1, OXLD1, P4HTM, PAIP2B, PAOX, PAPOLA, PCYOX1L, PCYT2, PDE4DIP, PDIA3, PDK3, PEBP1, PET100, PET117, PFKL, PGAP6,
PGP, PHKB, PHKG1, PHLDA2, PHLDB2, PIGM, PIGT, PIK3R1, PIKFYVE, PLA2G4C, PLAAT3, PLTP, PLXDC2, PLXND1, PNMA8A, PNPO, POLD4, POLR1F, POLR2E, POLR2L, PPCS, PPIE, PPM1L, PPP1R13B, PPP1R3D,
PPP2R3B, PPP3CA, PPT2, PRELID3B, PRG2, PRKCSH, PRPF19, PRPF38B, PRR13, PSD4, PSMD9, PSME3, PSTPIP1, PTGDS, PTN, PTPN18, PTPRF, PWWP3B, PXMP4, QDPR, QPRT, QSOX1, QTGAL, RAB11FIP4, RAB27A,
RAB40B, RABL6, RAD23B, RBM3, RCAN2, RCN1, RDH11, REEP5, REEP6, RER1, RFT1, RHOXF2, RMND5B, RNASEH2C, RNF103-CHMP3, RNF187, RNF7, RNPEPL1, ROPN1, RPL27A, RPL37, RPL7L1, RPS3, RPTOR, RRP7A,
RTN4, RTRAF, RUVBL1, RXRA, RXYLT1, SAPCD2, SCD, SCFD2, SCOC, SDHAF4, SDK2, SEC11A, SEC22B, SELENOH, SELENOP, SEMA6A, SEPTIN11, SEPTIN14, SEPTIN6, SEPTIN9, SFMBT2, SFTPA2, SFXN2, SH3BP5, SH3GLB2,
SH3KBP1, SHC1, SHISA5, SIGIRR, SIGMAR1, SKA2, SLC12A2, SLC15A3, SLC19A1, SLC25A1, SLC25A11, SLC25A13, SLC25A21, SLC25A26, SLC29A1, SLC35B1, SLC37A4, SLC38A10, SLC39A11, SLC39A4, SLC39A8, SLC4A1, SLC66A2, SLC67A2, SLC6A15,
SLC6A19, SLCO4A1, SLPI, SLX9, SMAGP, SMARCA2, SMDT1, SMIM14, SMIM19, SMIM7, SNAPC5, SNX10, SNX17, SNX8, SORBS2, SORD, SOX12, SPARC, SPATA17, SPATA6, SPCS1, SPHK2, SPMIP8, SPOP, SPRYD4,
SQLE, SRD5A3, SREBF1, SREBF2, SRPRB, SRSF2, SRSF5, SRSF7, SSBP3, SSTR2, SSU72, ST3GAL2, STAT6, STKLD1, STXBP1, SUB1, SUCLG2, SUPT20HL2, SVIP, TAF10, TAF12, TBC1D5, TBC1D7, TCEAL1, TCEAL4,
TCEAL9, TCF25, TCFL5, TEDC1, TFAP2A, TFB1M, TFDP2, TIMELESS, TIMM13, TIMM29, TIMM8B, TIMMDC1, TKFC, TLCD1, TLE5, TM7SF2, TM9SF3, TMA16, TMA7, TMBIM4, TMC6, TMED2, TMED4, TMEM161A, TMEM167A,
TMEM191B, TMEM191C, TMEM200B, TMEM223, TMEM53, TMEM9B, TNFAIP3, TOX4, TPCN2, TPGS2, TRAF7, TRAPPC2L, TRAPPC9, TRHDE, TSPAN3, TSPAN4, TSPAN6, TTC12, TUBA3C, TXN2, TXNIP, TXNRD3, UBE2D2, UBE2E2, UQCC2,
UQCC5, UQCR11, UQCRQ, URGCP, UROS, USP46, VHL, VMA22, VSIG2, VWA1, WARS1, WDR25, WDR4, WNT7B, XYLB, YDJC, YIPF2, YWHAH, ZBTB33, ZCRB1, ZDHHC1, ZDHHC24, ZDHHC4, ZFPM1, ZNF428,
ZNF512B, ZNF593OS, ZNF69, ZNF726, ZNF771, ZNRD2
